CRCGN016_MCF10A.WT.HP_24H:A09
Homo sapiens, Harmonizome dataset Carcinogenome Chemical Perturbation Carcinogenicity Signatures

2,2',3,5',6-pentachloro-1,1'-biphenyl 10.9 um perturbation at 24 h in MCF10A.WT.HP (Carcinogenome)

Set type: small molecule perturbation
Association: gene-small molecule perturbation associations by differential expression of gene following small molecule perturbation
Measurement: gene expression by L1000 assay

Increased expression (39):
- MSRA (methionine sulfoxide reductase A)
- CASP2 (caspase 2)
- MNAT1 (MNAT1 component of CDK activating kinase)
- COMP (cartilage oligomeric matrix protein)
- NOSIP (nitric oxide synthase interacting protein)
- MTA2 (metastasis associated 1 family member 2)
- TIAM1 (TIAM Rac1 associated GEF 1)
- NUTF2 (nuclear transport factor 2)
- IGHMBP2 (immunoglobulin mu DNA binding protein 2)
- FAT1 (FAT atypical cadherin 1)
- AGR2 (anterior gradient 2, protein disulphide isomerase family member)
- MOK (MOK protein kinase)
- STT3A (STT3 oligosaccharyltransferase complex catalytic subunit A)
- ACAA1 (acetyl-CoA acyltransferase 1)
- CTNNB1 (catenin beta 1)
- MDM4 (MDM4 regulator of p53)
- HNRNPL (heterogeneous nuclear ribonucleoprotein L)
- RBBP5 (RB binding protein 5, histone lysine methyltransferase complex subunit)
- THRAP3 (thyroid hormone receptor associated protein 3)
- PRPF39 (pre-mRNA processing factor 39)
- TSPAN14 (tetraspanin 14)
- SSR3 (signal sequence receptor subunit 3)
- EIF4EBP1 (eukaryotic translation initiation factor 4E binding protein 1)
- PLSCR3 (phospholipid scramblase 3)
- HNRNPH1 (heterogeneous nuclear ribonucleoprotein H1)
- SBNO1 (strawberry notch homolog 1)
- SMU1 (SMU1 DNA replication regulator and spliceosomal factor)
- COPG1 (coat protein complex I subunit gamma 1)
- CDC42SE1 (CDC42 small effector 1)
- TSPYL4 (TSPY like 4)
- GNA15 (G protein subunit alpha 15)
- WDR43 (WD repeat domain 43)
- EIF5AL1 (eukaryotic translation initiation factor 5A like 1)
- LETM1 (leucine zipper and EF-hand containing transmembrane protein 1)
- PDGFA (platelet derived growth factor subunit A)
- AKTIP (AKT interacting protein)
- ADRB2 (adrenoceptor beta 2)
- ODF2 (outer dense fiber of sperm tails 2)
- CNDP2 (carnosine dipeptidase 2)

Decreased expression (27):
TARBP1 DNAJA3 HMG20B BASP1 THAP11 PPP2R5E PAM16 GDF15 RPS6KA1 KDM3A ATF7IP2 HMOX2 MGRN1 MLLT3 CALM3 TMEM186 GLYR1 TNFSF4 CDC37 PCDH8 RIC8A SLC2A10 CCRL2 GNA13 KCTD13
SNRPN ZNF571
